# BA-89-SR63_0.01uM

Organism: Homo sapiens
Source: Harmonizome dataset NIBR DRUG-seq U2OS MoA Box Gene Expression Profiles
Set type: drug perturbation
Association: gene-drug perturbation associations by differential expression of gene following drug perturbation
Measurement: gene expression by RNA-seq

Dose=0.01uM, Pexidartinib, CSF1R inhibitor targeting CSF1R (Novartis, 25151352)

Increased expression (1):
TMA7

Link: https://pubchem.ncbi.nlm.nih.gov/compound/25151352
